Organism: Homo sapiens
Source: Enrichr library LINCS L1000 Chem Pert
Set type: genes differentially expressed after treatment with a drug or compound
Resource: https://clue.io/

Up-regulated or higher (76):
- ADCY2 (adenylate cyclase 2)
- ADH5 (alcohol dehydrogenase 5 (class III), chi polypeptide)
- AGK (acylglycerol kinase)
- AKIRIN2-AS1
- ALMS1 (ALMS1 centrosome and basal body associated protein)
- ANK1 (ankyrin 1)
- ANKRD12 (ankyrin repeat domain 12)
- ARHGAP19 (Rho GTPase activating protein 19)
- ARID1A (AT-rich interaction domain 1A)
- ARID4B (AT-rich interaction domain 4B)
- ATP2C1 (ATPase secretory pathway Ca2+ transporting 1)
- ATP5MJ (ATP synthase membrane subunit j)
- BRD3OS (BRD3 opposite strand)
- BTN3A3 (butyrophilin subfamily 3 member A3)
- C5 (complement C5)
- CALCRL (calcitonin receptor like receptor)
- CASKIN2 (CASK interacting protein 2)
- CCR3 (C-C motif chemokine receptor 3)
- CD81 (CD81 molecule)
- CDC14A (cell division cycle 14A)
- CDC45 (cell division cycle 45)
- CLCN7 (Cl-/H+ antiporter 7)
- CLN3 (CLN3 lysosomal/endosomal transmembrane protein, battenin)
- COCH (cochlin)
- CYLD (CYLD lysine 63 deubiquitinase)
- DICER1 (dicer 1, ribonuclease III)
- DTX2 (deltex E3 ubiquitin ligase 2)
- EDA (ectodysplasin A)
- EP300 (EP300 lysine acetyltransferase)
- EPHX2 (epoxide hydrolase 2)
- ERGIC3 (ERGIC and golgi 3)
- FAM131B (family with sequence similarity 131 member B)
- FFAR2 (free fatty acid receptor 2)
- FN1 (fibronectin 1)
- HLF (HLF transcription factor, PAR bZIP family member)
- HLTF (helicase like transcription factor)
- HNRNPM (heterogeneous nuclear ribonucleoprotein M)
- HSP90B1 (heat shock protein 90 beta family member 1)
- HUNK (hormonally up-regulated Neu-associated kinase)
- IQCH (IQ motif containing H)
- IRS1 (insulin receptor substrate 1)
- ITCH (itchy E3 ubiquitin protein ligase)
- ITGA8 (integrin subunit alpha 8)
- KCNN1 (potassium calcium-activated channel subfamily N member 1)
- KERA (keratocan)
- KLHL26 (kelch like family member 26)
- LAP3 (leucine aminopeptidase 3)
- LOXL1 (lysyl oxidase like 1)
- MARS1 (methionyl-tRNA synthetase 1)
- MFNG (MFNG O-fucosylpeptide 3-beta-N-acetylglucosaminyltransferase)
- MYO10 (myosin X)
- NEUROG3 (neurogenin 3)
- NOSIP (nitric oxide synthase interacting protein)
- NOX4 (NADPH oxidase 4)
- NPHP4 (nephrocystin 4)
- NPY (neuropeptide Y)
- NR3C1 (nuclear receptor subfamily 3 group C member 1)
- PATJ (PATJ crumbs cell polarity complex component)
- POU4F2 (POU class 4 homeobox 2)
- PPID (peptidylprolyl isomerase D)
- PPM1G (protein phosphatase, Mg2+/Mn2+ dependent 1G)
- PTK2B (protein tyrosine kinase 2 beta)
- PTPN13 (protein tyrosine phosphatase non-receptor type 13)
- RGS9 (regulator of G protein signaling 9)
- RTN3 (reticulon 3)
- SIGLEC8 (sialic acid binding Ig like lectin 8)
- SPICE1 (spindle and centriole associated protein 1)
- SYNGR3 (synaptogyrin 3)
- TAX1BP1 (Tax1 binding protein 1)
- TBC1D1 (TBC1 domain family member 1)
- TCP10L (t-complex 10 like)
- TLL2 (tolloid like 2)
- USP14 (ubiquitin specific peptidase 14)
- ZFAND5 (zinc finger AN1-type containing 5)
- ZNF821 (zinc finger protein 821)
- ZNF83 (zinc finger protein 83)

Down-regulated or lower (60):
- ADAM3A (ADAM metallopeptidase domain 3A (pseudogene))
- ADGRB3 (adhesion G protein-coupled receptor B3)
- ADRB3 (adrenoceptor beta 3)
- ANGEL2 (angel homolog 2)
- ARTN (artemin)
- ASAP3 (ArfGAP with SH3 domain, ankyrin repeat and PH domain 3)
- ASCL1 (achaete-scute family bHLH transcription factor 1)
- ASIC2 (acid sensing ion channel subunit 2)
- ATP6V1D (ATPase H+ transporting V1 subunit D)
- B3GNT3 (UDP-GlcNAc:betaGal beta-1,3-N-acetylglucosaminyltransferase 3)
- C6orf62 (chromosome 6 open reading frame 62)
- CALR (calreticulin)
- CAMLG (calcium modulating ligand)
- CARMIL1 (capping protein regulator and myosin 1 linker 1)
- CASP2 (caspase 2)
- CD8B (CD8 subunit beta)
- CDK5R1 (cyclin dependent kinase 5 regulatory subunit 1)
- CDKN1A (cyclin dependent kinase inhibitor 1A)
- CPNE3 (copine 3)
- CPS1 (carbamoyl-phosphate synthase 1)
- CPSF7 (cleavage and polyadenylation specific factor 7)
- DAAM2 (dishevelled associated activator of morphogenesis 2)
- DAG1 (dystroglycan 1)
- DBP (D-box binding PAR bZIP transcription factor)
- DHRS2 (dehydrogenase/reductase 2)
- DHRS7 (dehydrogenase/reductase 7)
- DTNB (dystrobrevin beta)
- DYNLL1 (dynein light chain LC8-type 1)
- ELAVL1 (ELAV like RNA binding protein 1)
- EMX1 (empty spiracles homeobox 1)
- ERG (ETS transcription factor ERG)
- FAM149B1 (family with sequence similarity 149 member B1)
- FKBP4 (FKBP prolyl isomerase 4)
- GATA3 (GATA binding protein 3)
- GNG11 (G protein subunit gamma 11)
- GNG5 (G protein subunit gamma 5)
- HAUS7 (HAUS augmin like complex subunit 7)
- HCG4B (HLA complex group 4B)
- HLA-DMA (major histocompatibility complex, class II, DM alpha)
- ICAM3 (intercellular adhesion molecule 3)
- IGFBP1 (insulin like growth factor binding protein 1)
- ILK (integrin linked kinase)
- INPP1 (inositol polyphosphate-1-phosphatase)
- KDELR2 (KDEL endoplasmic reticulum protein retention receptor 2)
- KLF3-AS1 (KLF3 antisense RNA 1)
- LINC01565 (long independently transcribed non-coding RNA 1565)
- MBOAT7 (membrane bound acylglycerophosphatidylinositol O-acyltransferase MBOAT7)
- MTCL1 (microtubule crosslinking factor 1)
- NMT1 (N-myristoyltransferase 1)
- NRSN2 (neurensin 2)
- NRTN (neurturin)
- OPLAH (5-oxoprolinase, ATP-hydrolysing)
- PIK3R4 (phosphoinositide-3-kinase regulatory subunit 4)
- PLSCR1 (phospholipid scramblase 1)
- PPIL2 (peptidylprolyl isomerase like 2)
- RNH1 (ribonuclease/angiogenin inhibitor 1)
- RNMT (RNA guanine-7 methyltransferase)
- TMCO1 (transmembrane and coiled-coil domains 1)
- TP53BP1 (tumor protein p53 binding protein 1)
- YJU2 (YJU2 splicing factor homolog)

Gene set: CPC014 HEPG2 6H-t5323840-10.0
